Organism: Homo sapiens
Source: Enrichr library LINCS L1000 Chem Pert Consensus Sigs
Set type: genes differentially expressed after treatment with a drug or compound
Resource: https://maayanlab.cloud/sigcom-lincs/#/Download

Up-regulated or higher (247):
FABP6, CTSD, EBP, TMEM41B, RDH11, ID2, PLIN2, CTSK, HYOU1, AKR1C2, PTPRZ1, ELAVL4, GCH1, TSPAN8, SERINC5, IDH1, CDK1, IRS2, HMGCS1, MSMO1, FDPS, LSAMP, EMP3, CYB5A, PLP1,
EHD3, BCL2A1, NAMPT, MMP3, NEBL, EMP2, FBXO5, SLC7A11, ME1, NSDHL, MMP9, GLRX, ALDH3A1, GPNMB, ADD3, ZFP36L1, LIPG, ASPH, TMEM45A, SORD, TPBG, AACS, MMP1, TMEM97, SYT1,
HSD17B7, TRIM9, CP, TFRC, PKM, HP, SPRY4, DTL, HILPDA, TFF1, CHI3L1, HK2, ACACA, NRN1, S100P, TIAM1, AMPD3, DUSP4, MCF2L, DHCR24, MAGED1, HPGD, ASAH1, COL6A1, IDI1,
AGR2, GGH, MEIS2, ACP5, HMOX1, KYNU, FADS1, PTGS2, SDF2L1, NPY, SOD2, EDN3, MMP12, NPTX2, SLC2A3, IFI16, MVD, OLFM1, LUM, S100A9, POU2AF1, SRD5A1, SOBP, CDC25B, PDIA6,
ELOVL6, SDCBP, GALNT6, CEACAM5, G6PD, TNFAIP3, LDLR, SPP1, SLC12A2, SCNN1A, GM2A, GAL, SCD, SLC39A8, LTF, CXCL8, FKBP5, IER3, BHLHE41, MANSC1, TGFBI, GSTA4, GINS1, ASCL1, LRP8,
TFF3, PANK3, MUC5B, SPRY2, INSIG1, KCNN2, ACSL3, KCNK3, IGFBP4, SPRED2, ALDOC, SQLE, CXCL5, NQO1, TMEM135, FGFBP1, GPX2, ETV1, FASN, TF, DHCR7, VAT1, FXYD3, CTSL, RAB13,
NTRK2, DBI, SLC2A6, TCN1, NSG1, ENO2, CSGALNACT1, PNPLA3, PLPP3, PCP4, AURKB, SREBF2, S100A8, DUSP6, ST3GAL6, CYBA, CYP51A1, TIPARP, SREBF1, TCEAL9, THBS2, RRM2, PRKAR2B, RNF128, DPYSL2,
NPL, LSS, NUSAP1, MEOX2, FADS2, GRAMD1B, TIMP1, PIR, ISL1, APOD, SPINK5, CANX, ACSL1, MREG, FN1, BTG1, TSC22D1, BHLHE40, FANCL, LRP4, ARG1, ROBO1, ERG28, HSD11B1, MVK,
CEACAM6, STEAP1, SLC31A1, DHFR, ALOX15B, TRIM29, CD200, IL13RA2, ACAT2, GNE, LEF1, MPZL2, GAP43, HMGCR, PCNA, CEMIP, SC5D, FABP5, TKT, TYRP1, TSKU, CFH, SQSTM1, EPHA3, PCOLCE2,
PLCB1, DMXL2, S100B, PGD, LCN2, PRAME, CXCL1, FDFT1, C1R, PLA2G2A, FABP7, MLPH, AQP9, QPCT, QPRT, LY6E, DDIT4, CXCL2, ATP6V1B2, CSTB, LPAR1, PCLAF

Down-regulated or lower (242):
PDP1, AP2B1, TPM2, TNFRSF12A, PAWR, NBR1, RAB40B, RGS10, LGALS2, CD93, TNNC1, MFNG, NPM3, RNASE1, ECHS1, ABLIM1, OSR2, GLUD2, ADCY7, LMO4, YTHDF1, LSM5, OGFOD3, CCN1, DYNC1I2,
CNN3, AHNAK, CASP10, SELENOW, ERBB2, LIMS1, CARD10, AZU1, RFTN1, MT1E, NEO1, EDN1, GLIPR1, PLS3, ECI2, P3H2, CAVIN1, DDX21, SELENOP, MXRA7, PARVA, AKR7A2, PTGER3, KLF11, REXO2,
SERPINE1, GATA6, EPCAM, ACTA2, FGF9, PNMA1, CCN2, DIP2C, PXDC1, SLC3A1, HEBP1, CA2, GBP1, ADGRG6, SUN1, RAMP1, AMOTL2, STAP1, DIPK1A, RHOBTB1, CD151, PGRMC2, ANXA4, ARL4A, TIMM13,
RRAS2, MYL12B, ITGA3, FERMT2, TNFSF10, DDAH1, EIF3L, SMURF2, CNN1, MXRA5, DLC1, PLCG2, EHD1, TACSTD2, DAPK1, PBLD, PDLIM1, RRS1, TUBB2A, CRIM1, IL32, CAP2, CDC42EP1, RPS5, KAT2A,
KRT17, GNA11, GABRP, PABPC4, NPR3, GNLY, ARHGAP29, SMS, GBA3, FLNB, ANKRD27, KRT18, COL5A1, IL12RB2, ALDH1A2, SLC7A9, THBS1, TLK2, MAP4K4, HNMT, MYRF, PDZK1IP1, RASIP1, IRS1, S100A10,
GIMAP6, NEDD9, MYOF, TGFB2, KRT16, MICAL2, GLUD1, LRRC8D, SH3BP4, CCNB1IP1, IMPA2, GALC, ODC1, TSPAN4, BCL2L1, TIMM22, ACAT1, EPS8L2, TEK, DKK1, ERBB4, DAXX, NUTF2, ADO, SPOP,
GLS, MAOB, CCL5, ADCY9, VNN1, MT1F, PSMF1, F3, PTPRK, P4HTM, WWC2, BAD, VTCN1, PTTG1IP, FHL2, KRT81, AKR7A3, ACSL5, SLC25A24, TPM1, SEC11A, DSP, ADIRF, NXN, ZNF512B,
MEX3D, MET, ACTC1, FILIP1L, TGFB3, CTSW, USP25, MYH9, SPINK2, EIF2S3, ALCAM, HACD2, EFEMP1, SLC16A1, KLF10, STK25, CAST, COL18A1, GALNT10, MAMLD1, ACAA2, VWF, PLXNB2, OLFML2A, SFRP4,
IDO1, PLPPR1, DNAJB2, TAGLN, TUFT1, WT1, CRLF1, KLHL21, GSTM3, PALLD, PDGFC, SPATA20, FSTL1, MAN2A1, PLK2, ZNF239, MYL9, RBKS, LAPTM4B, AXL, CLU, NOTCH2, CDR2L, F2RL1, MYBL1,
NFATC1, PMP22, PODXL, MYL12A, SPAG9, VAMP8, SPOCK1, BRD1, GADD45A, JAG1, CRYAB, SEMA3B, SULT1C2, PLAAT3, SUPV3L1, EFHD1, ANPEP

Gene list: Salmeterol
